Gene list: LJP009 HA1E 24H-XMD-892-10
Species: Homo sapiens
Database: Enrichr library LINCS L1000 Chem Pert
Set type: genes differentially expressed after treatment with a drug or compound
Resource: https://clue.io/

Up-regulated or higher (73):
- ABCA3 (ATP binding cassette subfamily A member 3)
- ADCY9 (adenylate cyclase 9)
- ADH1B (alcohol dehydrogenase 1B (class I), beta polypeptide)
- ADI1 (acireductone dioxygenase 1)
- AFF1 (ALF transcription elongation factor 1)
- AMFR (autocrine motility factor receptor)
- ATF3 (activating transcription factor 3)
- BBLN (bublin coiled coil protein)
- BLNK (B cell linker)
- C14orf132 (chromosome 14 open reading frame 132)
- CCNG2 (cyclin G2)
- CDKN1A (cyclin dependent kinase inhibitor 1A)
- CENPE (centromere protein E)
- CITED2 (Cbp/p300 interacting transactivator with ED-rich tail 2)
- CLPX (caseinolytic mitochondrial matrix peptidase chaperone subunit X)
- CUX1 (cut like homeobox 1)
- CXADR (CXADR cell adhesion molecule)
- CYFIP2 (cytoplasmic FMR1 interacting protein 2)
- DDX3Y (DEAD-box helicase 3 Y-linked)
- DNAJC6 (DnaJ heat shock protein family (Hsp40) member C6)
- DPP8 (dipeptidyl peptidase 8)
- DYRK3 (dual specificity tyrosine phosphorylation regulated kinase 3)
- ELOB (elongin B)
- G6PD (glucose-6-phosphate dehydrogenase)
- GATA3 (GATA binding protein 3)
- GDF15 (growth differentiation factor 15)
- GPNMB (glycoprotein nmb)
- GULP1 (GULP PTB domain containing engulfment adaptor 1)
- H1-2 (H1.2 linker histone, cluster member)
- H2AC6 (H2A clustered histone 6)
- H2BC12 (H2B clustered histone 12)
- H2BC12L (H2B clustered histone 12 like)
- HERC1 (HECT and RLD domain containing E3 ubiquitin protein ligase family member 1)
- HOXA10 (homeobox A10)
- HOXA5 (homeobox A5)
- HSPB8 (heat shock protein family B (small) member 8)
- IFI6 (interferon alpha inducible protein 6)
- JAK1 (Janus kinase 1)
- JUN (Jun proto-oncogene, AP-1 transcription factor subunit)
- LGALS3 (galectin 3)
- LTBP1 (latent transforming growth factor beta binding protein 1)
- MYLIP (myosin regulatory light chain interacting protein)
- MYO6 (myosin VI)
- NEBL (nebulette)
- NFIL3 (nuclear factor, interleukin 3 regulated)
- NPY1R (neuropeptide Y receptor Y1)
- NR2F2 (nuclear receptor subfamily 2 group F member 2)
- NR4A2 (nuclear receptor subfamily 4 group A member 2)
- ODC1 (ornithine decarboxylase 1)
- OSR2 (odd-skipped related transciption factor 2)
- PEG10 (paternally expressed 10)
- PLS1 (plastin 1)
- PRDX2 (peroxiredoxin 2)
- PRKAR2B (protein kinase cAMP-dependent type II regulatory subunit beta)
- REEP1 (receptor accessory protein 1)
- RPS4Y1 (ribosomal protein S4 Y-linked 1)
- RPS6KA1 (ribosomal protein S6 kinase A1)
- SCPEP1 (serine carboxypeptidase 1)
- SELENOP (selenoprotein P)
- SERPINF1 (serpin family F member 1)
- SLC2A3 (solute carrier family 2 member 3)
- SMYD3 (SET and MYND domain containing 3)
- STOM (stomatin)
- STXBP1 (syntaxin binding protein 1)
- SYNE2 (spectrin repeat containing nuclear envelope protein 2)
- TFAP2A (transcription factor AP-2 alpha)
- TGFBR3 (transforming growth factor beta receptor 3)
- TJP2 (tight junction protein 2)
- TPD52L1 (TPD52 like 1)
- TRIM33 (tripartite motif containing 33)
- TXNRD1 (thioredoxin reductase 1)
- VCL (vinculin)
- ZBTB35 (zinc finger and BTB domain containing 35)

Down-regulated or lower (119):
- PEA15 (proliferation and apoptosis adaptor protein 15)
- AZGP1 (alpha-2-glycoprotein 1, zinc-binding)
- IGKC (immunoglobulin kappa constant)
- DOK5 (docking protein 5)
- HMGCS1 (3-hydroxy-3-methylglutaryl-CoA synthase 1)
- CXCL11 (C-X-C motif chemokine ligand 11)
- SERPINB2 (serpin family B member 2)
- CFB (complement factor B)
- NIBAN1 (niban apoptosis regulator 1)
- FOSL1 (FOS like 1, AP-1 transcription factor subunit)
- EHF (ETS homologous factor)
- IGHM (immunoglobulin heavy constant mu)
- ZIC1 (Zic family zinc finger 1)
- ALDH3A1 (aldehyde dehydrogenase 3 family member A1)
- KRT5 (keratin 5)
- RCN3 (reticulocalbin 3)
- GGH (gamma-glutamyl hydrolase)
- DPYSL3 (dihydropyrimidinase like 3)
- IGHD (immunoglobulin heavy constant delta)
- PRSS23 (serine protease 23)
- KMO (kynurenine 3-monooxygenase)
- PLBD1 (phospholipase B domain containing 1)
- XBP1 (X-box binding protein 1)
- EFS (embryonal Fyn-associated substrate)
- NREP (neuronal regeneration related protein)
- S100A2 (S100 calcium binding protein A2)
- ADAM12 (ADAM metallopeptidase domain 12)
- CYTL1 (cytokine like 1)
- CDC42EP3 (CDC42 effector protein 3)
- BHLHE41 (basic helix-loop-helix family member e41)
- KRT6B (keratin 6B)
- TNFAIP6 (TNF alpha induced protein 6)
- POLE2 (DNA polymerase epsilon 2, accessory subunit)
- MARCKS (myristoylated alanine rich protein kinase C substrate)
- FABP7 (fatty acid binding protein 7)
- VEGFA (vascular endothelial growth factor A)
- APOL3 (apolipoprotein L3)
- MOK (MOK protein kinase)
- CDH2 (cadherin 2)
- AK4 (adenylate kinase 4)
- KRT17 (keratin 17)
- CTSS (cathepsin S)
- JCHAIN (joining chain of multimeric IgA and IgM)
- SERPINE2 (serpin family E member 2)
- COL1A2 (collagen type I alpha 2 chain)
- CD27 (CD27 molecule)
- GLUL (glutamate-ammonia ligase)
- COQ8A (coenzyme Q8A)
- KLK11 (kallikrein related peptidase 11)
- SDC1 (syndecan 1)
- ITGBL1 (integrin subunit beta like 1)
- COL11A1 (collagen type XI alpha 1 chain)
- PSMB8 (proteasome 20S subunit beta 8)
- LOX (lysyl oxidase)
- CALML3 (calmodulin like 3)
- IFRD2 (interferon related developmental regulator 2)
- UGT2B28 (UDP glucuronosyltransferase family 2 member B28)
- MSMB (microseminoprotein beta)
- GBP1 (guanylate binding protein 1)
- F3 (coagulation factor III, tissue factor)
- RGCC (regulator of cell cycle)
- TPM1 (tropomyosin 1)
- MYL9 (myosin light chain 9)
- AQP3 (aquaporin 3 (Gill blood group))
- TGFB1I1 (transforming growth factor beta 1 induced transcript 1)
- CCL8 (C-C motif chemokine ligand 8)
- MFAP2 (microfibril associated protein 2)
- IGLJ3 (immunoglobulin lambda joining 3)
- CD38 (CD38 molecule)
- TRAF1 (TNF receptor associated factor 1)
- LY6D (lymphocyte antigen 6 family member D)
- PSMB9 (proteasome 20S subunit beta 9)
- KRT14 (keratin 14)
- TNFAIP2 (TNF alpha induced protein 2)
- TMEM176A (transmembrane protein 176A)
- CXCL10 (C-X-C motif chemokine ligand 10)
- FKBP11 (FKBP prolyl isomerase 11)
- HMGCS2 (3-hydroxy-3-methylglutaryl-CoA synthase 2)
- YWHAE (tyrosine 3-monooxygenase/tryptophan 5-monooxygenase activation protein epsilon)
- POSTN (periostin)
- EDN1 (endothelin 1)
- CXCL9 (C-X-C motif chemokine ligand 9)
- KDELR3 (KDEL endoplasmic reticulum protein retention receptor 3)
- TM4SF1 (transmembrane 4 L six family member 1)
- ICAM1 (intercellular adhesion molecule 1)
- INHBA (inhibin subunit beta A)
- KLK10 (kallikrein related peptidase 10)
- PCOLCE (procollagen C-endopeptidase enhancer)
- GBP2 (guanylate binding protein 2)
- B4GALT5 (beta-1,4-galactosyltransferase 5)
- OLFML3 (olfactomedin like 3)
- FGFR3 (fibroblast growth factor receptor 3)
- THY1 (Thy-1 cell surface antigen)
- PDE4B (phosphodiesterase 4B)
- NFKBIA (NFKB inhibitor alpha)
- SLC1A3 (solute carrier family 1 member 3)
- HOPX (HOP homeobox)
- BCAT1 (branched chain amino acid transaminase 1)
- TAGLN2 (transgelin 2)
- SLC16A3 (solute carrier family 16 member 3)
- MFAP5 (microfibril associated protein 5)
- PYCR1 (pyrroline-5-carboxylate reductase 1)
- ANXA1 (annexin A1)
- FXYD5 (FXYD domain containing ion transport regulator 5)
- FGFBP1 (fibroblast growth factor binding protein 1)
- OXTR (oxytocin receptor)
- CCND1 (cyclin D1)
- IGFBP3 (insulin like growth factor binding protein 3)
- SFRP1 (secreted frizzled related protein 1)
- MYBPC1 (myosin binding protein C1)
- APOD (apolipoprotein D)
- SLC4A4 (solute carrier family 4 member 4)
- COL8A2 (collagen type VIII alpha 2 chain)
- ALDH1A3 (aldehyde dehydrogenase 1 family member A3)
- CALD1 (caldesmon 1)
- ARHGDIA (Rho GDP dissociation inhibitor alpha)
- IGL (immunoglobulin lambda locus)
- TYRP1 (tyrosinase related protein 1)
- HAPLN1 (hyaluronan and proteoglycan link protein 1)
